Organism: Homo sapiens
Source: Harmonizome dataset CMAP Signatures of Differentially Expressed Genes for Small Molecules
Set type: small molecule perturbation
Association: gene-small molecule associations by differential expression of gene following small molecule perturbation
Measurement: gene expression by microarray

Increased expression (98):
- ADRA1A (adrenoceptor alpha 1A)
- ERC2-IT1 (ERC2 intronic transcript 1)
- ABCB6 (ATP binding cassette subfamily B member 6 (LAN blood group))
- H3C11 (H3 clustered histone 11)
- PSG4 (pregnancy specific beta-1-glycoprotein 4)
- ESR1 (estrogen receptor 1)
- CSN3 (casein kappa)
- KLK13 (kallikrein related peptidase 13)
- PGR (progesterone receptor)
- NCOR2 (nuclear receptor corepressor 2)
- PIGR (polymeric immunoglobulin receptor)
- AVPR1B (arginine vasopressin receptor 1B)
- SLC52A1 (solute carrier family 52 member 1)
- FEZ1 (fasciculation and elongation protein zeta 1)
- PER2 (period circadian regulator 2)
- DTX2 (deltex E3 ubiquitin ligase 2)
- ZNF821 (zinc finger protein 821)
- SRPK2 (SRSF protein kinase 2)
- CD48 (CD48 molecule)
- MRC2 (mannose receptor C-type 2)
- KANK1 (KN motif and ankyrin repeat domains 1)
- GDF5 (growth differentiation factor 5)
- SDC3 (syndecan 3)
- SLA (Src like adaptor)
- PLA2G1B (phospholipase A2 group IB)
- IFI16 (interferon gamma inducible protein 16)
- PCDHGA3 (protocadherin gamma subfamily A, 3)
- CNTNAP2 (contactin associated protein 2)
- DLGAP1 (DLG associated protein 1)
- XYLB (xylulokinase)
- KCNMB1 (potassium calcium-activated channel subfamily M regulatory beta subunit 1)
- NT5M (5',3'-nucleotidase, mitochondrial)
- PRKD1 (protein kinase D1)
- PPP2R1B (protein phosphatase 2 scaffold subunit Abeta)
- S100A7 (S100 calcium binding protein A7)
- BET1L (Bet1 golgi vesicular membrane trafficking protein like)
- AAGAB (alpha and gamma adaptin binding protein)
- FYN (FYN proto-oncogene, Src family tyrosine kinase)
- GPR75 (G protein-coupled receptor 75)
- SSX1 (SSX family member 1)
- RBM12B (RNA binding motif protein 12B)
- APOE (apolipoprotein E)
- VAV2 (vav guanine nucleotide exchange factor 2)
- CTSZ (cathepsin Z)
- KLF12 (KLF transcription factor 12)
- NRN1 (neuritin 1)
- AFDN (afadin, adherens junction formation factor)
- DCTN2 (dynactin subunit 2)
- WNT16 (Wnt family member 16)
- COL3A1 (collagen type III alpha 1 chain)
- HAO2 (hydroxyacid oxidase 2)
- KIR2DL1 (killer cell immunoglobulin like receptor, two Ig domains and long cytoplasmic tail 1)
- XPNPEP1 (X-prolyl aminopeptidase 1)
- IFNA14 (interferon alpha 14)
- S100A8 (S100 calcium binding protein A8)
- TMEFF1 (transmembrane protein with EGF like and two follistatin like domains 1)
- KHDRBS1 (KH RNA binding domain containing, signal transduction associated 1)
- PAX2 (paired box 2)
- SIM2 (SIM bHLH transcription factor 2)
- SMR3A (submaxillary gland androgen regulated protein 3A)
- RAPGEF5 (Rap guanine nucleotide exchange factor 5)
- SNCG (synuclein gamma)
- IFI6 (interferon alpha inducible protein 6)
- ITGB3 (integrin subunit beta 3)
- ITGB7 (integrin subunit beta 7)
- PTHLH (parathyroid hormone like hormone)
- IL22RA1 (interleukin 22 receptor subunit alpha 1)
- COL11A1 (collagen type XI alpha 1 chain)
- GTPBP1 (GTP binding protein 1)
- KLF13 (KLF transcription factor 13)
- PTGDR2 (prostaglandin D2 receptor 2)
- HCN2 (hyperpolarization activated cyclic nucleotide gated potassium and sodium channel 2)
- CCDC181 (coiled-coil domain containing 181)
- NHERF2 (NHERF family PDZ scaffold protein 2)
- SDHD (succinate dehydrogenase complex subunit D)
- TNFRSF11B (TNF receptor superfamily member 11b)
- EPHB6 (EPH receptor B6)
- TRPM2 (transient receptor potential cation channel subfamily M member 2)
- ENTPD3 (ectonucleoside triphosphate diphosphohydrolase 3)
- PDE9A (phosphodiesterase 9A)
- CNGB3 (cyclic nucleotide gated channel subunit beta 3)
- TIMM8A (translocase of inner mitochondrial membrane 8A)
- ABCA2 (ATP binding cassette subfamily A member 2)
- PCDHB17P (protocadherin beta 17 pseudogene)
- DOK4 (docking protein 4)
- MRAS (muscle RAS oncogene homolog)
- BAAT (bile acid-CoA:amino acid N-acyltransferase)
- CAV2 (caveolin 2)
- IGKV3-20 (immunoglobulin kappa variable 3-20)
- PCDH12 (protocadherin 12)
- PRKD3 (protein kinase D3)
- LCOR (ligand dependent nuclear receptor corepressor)
- SULT1B1 (sulfotransferase family 1B member 1)
- MEF2C (myocyte enhancer factor 2C)
- HLA-DPA1 (major histocompatibility complex, class II, DP alpha 1)
- TAPT1 (transmembrane anterior posterior transformation 1)
- N4BP2L2-IT2 (N4BPL2 intronic transcript 2)
- IL1RN (interleukin 1 receptor antagonist)

Decreased expression (98):
- ACADS (acyl-CoA dehydrogenase short chain)
- ADGRG2 (adhesion G protein-coupled receptor G2)
- ADM (adrenomedullin)
- AHDC1 (AT-hook DNA binding motif containing 1)
- AHSP (alpha hemoglobin stabilizing protein)
- ALPK1 (alpha kinase 1)
- ARHGEF10L (Rho guanine nucleotide exchange factor 10 like)
- ARHGEF38 (Rho guanine nucleotide exchange factor 38)
- ARRB1 (arrestin beta 1)
- ATAT1 (alpha tubulin acetyltransferase 1)
- C11orf21 (chromosome 11 open reading frame 21)
- C1QTNF3 (C1q and TNF related 3)
- C3 (complement C3)
- C5AR2 (complement C5a receptor 2)
- CACNA1H (calcium voltage-gated channel subunit alpha1 H)
- CAMK4 (calcium/calmodulin dependent protein kinase IV)
- CATSPERZ (catsper channel auxiliary subunit zeta)
- CCDC69 (coiled-coil domain containing 69)
- CD82 (CD82 molecule)
- CILP (cartilage intermediate layer protein)
- CLSTN2 (calsyntenin 2)
- CPA4 (carboxypeptidase A4)
- CPSF7 (cleavage and polyadenylation specific factor 7)
- CUZD1 (CUB and zona pellucida like domains 1)
- CXXC4 (CXXC finger protein 4)
- DDX54 (DEAD-box helicase 54)
- DGAT1 (diacylglycerol O-acyltransferase 1)
- DNALI1 (dynein axonemal light intermediate chain 1)
- DYNC2H1 (dynein cytoplasmic 2 heavy chain 1)
- EFNA3 (ephrin A3)
- EXO5 (exonuclease 5)
- EXOC6B (exocyst complex component 6B)
- FAM76A (family with sequence similarity 76 member A)
- FBXW12 (F-box and WD repeat domain containing 12)
- FER (FER tyrosine kinase)
- FMOD (fibromodulin)
- FOXI1 (forkhead box I1)
- GABRB2 (gamma-aminobutyric acid type A receptor subunit beta2)
- GALNT12 (polypeptide N-acetylgalactosaminyltransferase 12)
- GBP2 (guanylate binding protein 2)
- GNA14 (G protein subunit alpha 14)
- GNG13 (G protein subunit gamma 13)
- GNG4 (G protein subunit gamma 4)
- GNG7 (G protein subunit gamma 7)
- GPATCH2L (G-patch domain containing 2 like)
- GPR21 (G protein-coupled receptor 21)
- GPRC5D (G protein-coupled receptor class C group 5 member D)
- GSTCD (glutathione S-transferase C-terminal domain containing)
- GTF2H3 (general transcription factor IIH subunit 3)
- GUSBP3 (GUSB pseudogene 3)
- H2BC14 (H2B clustered histone 14)
- HERC5 (HECT and RLD domain containing E3 ubiquitin protein ligase 5)
- HOXA4 (homeobox A4)
- HOXC8 (homeobox C8)
- HTR1E (5-hydroxytryptamine receptor 1E)
- INHA (inhibin subunit alpha)
- INO80D (INO80 complex subunit D)
- KLHL21 (kelch like family member 21)
- KRT24 (keratin 24)
- LOXL3 (lysyl oxidase like 3)
- LTBP2 (latent transforming growth factor beta binding protein 2)
- LTC4S (leukotriene C4 synthase)
- MALL (mal, T cell differentiation protein like)
- MAPK10 (mitogen-activated protein kinase 10)
- MBTD1 (mbt domain containing 1)
- MVP (major vault protein)
- NIPAL2 (NIPA like domain containing 2)
- NME5 (NME/NM23 family member 5)
- OSGIN1 (oxidative stress induced growth inhibitor 1)
- PLA2G4C (phospholipase A2 group IVC)
- PLCD1 (phospholipase C delta 1)
- PLEKHA2 (pleckstrin homology domain containing A2)
- PLEKHF1 (pleckstrin homology and FYVE domain containing 1)
- PLEKHS1 (pleckstrin homology domain containing S1)
- PPP1R14D (protein phosphatase 1 regulatory inhibitor subunit 14D)
- PRPH (peripherin)
- PRR14L (proline rich 14 like)
- RAB11FIP5 (RAB11 family interacting protein 5)
- RAB3IL1 (RAB3A interacting protein like 1)
- RPL10L (ribosomal protein L10 like)
- SCD5 (stearoyl-CoA desaturase 5)
- SETD1A (SET domain containing 1A, histone lysine methyltransferase)
- SLC30A3 (solute carrier family 30 member 3)
- SLC34A2 (solute carrier family 34 member 2)
- SLC47A1 (solute carrier family 47 member 1)
- SLIT2 (slit guidance ligand 2)
- SOX12 (SRY-box transcription factor 12)
- SRD5A3 (steroid 5 alpha-reductase 3)
- TMEM53 (transmembrane protein 53)
- TMLHE (trimethyllysine hydroxylase, epsilon)
- TMUB2 (transmembrane and ubiquitin like domain containing 2)
- TPK1 (thiamin pyrophosphokinase 1)
- TSC22D4 (TSC22 domain family member 4)
- VPS33A (VPS33A core subunit of CORVET and HOPS complexes)
- VPS9D1 (VPS9 domain containing 1)
- YY2 (YY2 transcription factor)
- ZDHHC14 (zDHHC palmitoyltransferase 14)
- ZNF76 (zinc finger protein 76)

Gene list: flumequine-2276
